Set: AA-80-XK94_0.01uM
Species: Homo sapiens
Database: Harmonizome dataset NIBR DRUG-seq U2OS MoA Box Gene Expression Profiles
Description: Dose=0.01uM, 4-Hydroxy-1-methyl-3-[5-[methyl-(2,2,6,6-tetramethylpiperidin-4-yl)amino]-1,3,4-thiadiazol-2-yl]quinolin-2-one, splicing modulator targeting RNU1-4, SNRPC, RNU1-3, RNU1-2, RNU1-1 (Novartis, 136611479)
Link: https://pubchem.ncbi.nlm.nih.gov/compound/136611479
Set type: drug perturbation
Association: gene-drug perturbation associations by differential expression of gene following drug perturbation
Measurement: gene expression by RNA-seq

Increased expression (29):
- RPS16 (ribosomal protein S16)
- RPS14 (ribosomal protein S14)
- RPS18 (ribosomal protein S18)
- TMSB10 (thymosin beta 10)
- MYL2 (myosin light chain 2)
- FAU (FAU ubiquitin like and ribosomal protein S30 fusion)
- RPS27 (ribosomal protein S27)
- ZNF90 (zinc finger protein 90)
- RPL18A (ribosomal protein L18a)
- RPL37A (ribosomal protein L37a)
- C19orf33 (chromosome 19 open reading frame 33)
- BCR (BCR activator of RhoGEF and GTPase)
- NDUFA11 (NADH:ubiquinone oxidoreductase subunit A11)
- UBA52 (ubiquitin A-52 residue ribosomal protein fusion product 1)
- PHF24 (PHD finger protein 24)
- RPL18 (ribosomal protein L18)
- STXBP5L (syntaxin binding protein 5L)
- CRYAB (crystallin alpha B)
- COX8A (cytochrome c oxidase subunit 8A)
- RPS15 (ribosomal protein S15)
- WDR46 (WD repeat domain 46)
- LGALS1 (galectin 1)
- NDUFB10 (NADH:ubiquinone oxidoreductase subunit B10)
- ELOB (elongin B)
- RPL15 (ribosomal protein L15)
- RPS5 (ribosomal protein S5)
- GAPDH (glyceraldehyde-3-phosphate dehydrogenase)
- NAA10 (N-alpha-acetyltransferase 10, NatA catalytic subunit)
- PTCD1 (pentatricopeptide repeat domain 1)

Decreased expression (30):
THAP11 TP53RK CBX1 BCL7B RAB5IF MCFD2 ENDOV PRPF4 ARL6IP1 SRSF2 KHDRBS3 NAA60 DHRS2 ALKBH5 DDX5 MTCH1 DDX17 RRAS2 MUSK ACTG1 HNRNPAB SRSF9 MAGT1 ZDHHC5 HBEGF
ALYREF MRPL43 BRK1 COMMD5 PCNA
